# K562 COSTUNOLIDE 10UM 24H

Organism: Homo sapiens
Source: Enrichr library Sciplex Drug Perturbation Signatures 2025
Set type: genes differentially expressed after treatment with a drug or compound
Resource: https://jaspar.elixir.no/

Up-regulated or higher (499):
ABCA3, ABCF1, ABI1, ABL1, ABO, ACACA, ACER3, ACSM3, ADAM10, ADAM17, ADAR, ADCY7, ADORA2B, AFF1, AFG1L, AFG2A, AGAP1, AHDC1, AHI1, AKR1C1, AKR1C2, ALDH1A2, AMFR, ANAPC16, ANK3,
ANKRD11, ANO10, ANP32A, ANTXR2, AP3B1, APLP2, ARHGAP21, ARHGAP35, ARHGAP6, ARHGEF2, ARID4B, ARL13B, ARL15, ASAP1, ASH1L, ASPH, ASXL1, ASXL2, ATF6, ATG7, ATP5F1D, ATP6V0A1, AUH, BAZ2B, BCL2L1,
BCL7C, BCR, BICD1, BICRAL, BLVRB, BRIP1, BTF3L4, BTG1, C2CD2, CAP1, CAPN2, CAPRIN1, CASS4, CATSPERB, CCAR1, CCDC32, CCDC57, CCDC6, CCND3, CCNY, CCT2, CD53, CD55, CD63, CDC42BPA,
CDIN1, CDK19, CDKAL1, CEP162, CEP72, CFLAR, CHD1, CHD8, CLCN3, CLIC1, CLNS1A, CLTA, CMBL, CMC4, CNOT4, COL18A1, CORO1C, COX7A2, CPPED1, CREB1, CREB3L2, CREG1, CRPPA, CTNNA1, CTPS2,
CTSD, DBF4, DCAF7, DCAKD, DENND6A, DESI2, DGCR8, DGKH, DHCR7, DHTKD1, DIAPH1, DIP2A, DIP2B, DLGAP4, DMXL1, DNAH14, DNAH8, DNAJC11, DNMBP, DNPEP, DPY19L3, DST, DTL, DYNC1LI2, E2F3,
EHBP1, EIF2B4, EIF3B, ENOSF1, ENPP3, ERCC1, ERCC8, ESF1, ESYT2, ETV5, EXPH5, EZR, FADS2, FAF2, FAM178B, FAM78A, FCHSD2, FGD6, FHIT, FLNA, FLNC, FLT1, FNBP1, FNBP4, FNDC3A,
FOXK2, FRS2, FTH1, FTL, FXYD5, FYN, GABPB2, GCLM, GDNF, GEMIN5, GFPT1, GMDS, GMEB1, GMPR, GNAS, GNGT1, GOLGA2, GP6, GPC5, GPHRA, GPR107, GPR137, GRAP2, GRB10, GRB2,
GSE1, H2AZ2, HBE1, HBG1, HBG2, HBS1L, HECTD4, HIC2, HIP1, HIPK2, HIVEP1, HNRNPF, HS3ST3A1, HYOU1, IGF2BP1, IGSF1, IPO11, IREB2, ITGA5, JPT1, KAT2B, KCNAB2, KCNH2, KDELR1, KIF13A,
KIF1B, KIF20B, KIF2A, KIF5B, KLHL20, KLHL22, KMT2D, KMT2E, LATS1, LDB2, LDLR, LEPROT, LETM1, LIMK1, LIN9, LMBR1, LOC112694756, LRP10, LRP12, LRRC8B, LTBP1, LYPLA1, MACC1, MAP2K5, MAP3K20,
MAPK8IP3, MAPRE3, MAST4, MBD5, MBNL1, MCF2L2, MCM7, MECP2, MED27, MEF2C, MEIOB, MEIS1, METAP1, METTL21A, MGAT5, MIDN, MINDY3, MKLN1, MORC3, MPDU1, MRPL10, MTA3, MTDH, MTHFD1L, MTIF2,
MTMR1, MYO16, NAA35, NAMPT, NBAS, NCAM2, NEDD4, NELFB, NETO2, NEU3, NF1, NFAT5, NFIB, NFX1, NIPSNAP2, NOC2L, NOL8, NPLOC4, NPRL3, NQO1, NR2F2, NR3C1, NRIP1, NUDT19, NUMB,
NUMBL, NUP62, NVL, OLA1, ORAI2, OSTM1, PA2G4, PAIP2, PARD3, PARP4, PCGF6, PCM1, PCMT1, PCSK6, PDIA6, PDS5A, PEAK1, PFN1, PHF1, PHGDH, PHIP, PHKB, PHYKPL, PIEZO1, PIGB,
PIGU, PISD, PKM, PKN2, PLAGL1, PLCB1, PLCL1, PLD3, PLEC, PLEKHA2, PMEPA1, POLR2D, POM121, POTEF, PPIL4, PPP1R12B, PPP2CB, PPP4R1, PRDM2, PRELID2, PRKCA, PRKCB, PRKCSH, PRRC2A, PSMC6,
PSMD11, PSMD8, PSMF1, PTGES2, PTGES3, PTP4A2, PTPRA, PTRH2, QPRT, RAB10, RAB18, RAB31, RABGAP1L, RAD21, RAD51B, RAD51C, RAI1, RAI14, RAP1A, RAPGEF1, RAPGEF2, RBM28, RBM5, RCSD1, REXO5,
RGS20, RHAG, RHOBTB3, RIOK3, RNF111, RNF138, RNF149, RNF213, RNF214, RNF216, RNF24, ROCK1, ROCK2, RPL10A, RPL18, RPL3, RPL32, RPL37A, RPLP0, RPS21, RREB1, RTN3, RTN4, SAMD4B, SAMD8,
SCMH1, SDHA, SEPTIN6, SETDB1, SIL1, SIN3A, SLC10A7, SLC20A1, SLC24A4, SLC25A12, SLC25A13, SLC25A16, SLC25A21, SLC25A23, SLC25A37, SLC27A2, SLC2A13, SLC3A2, SLC7A1, SLC7A6OS, SLC9D1, SLCO2B1, SMAP1, SMARCA4, SMIM44,
SMURF1, SNRNP200, SNX14, SNX29, SOD1, SPATS2, SPC24, SPG11, SPIRE1, SPTA1, SRGN, SRRM1, SSH2, ST3GAL2, STAU2, STEAP1B, STK24, STK38, STMN1, STXBP5, STYXL1, SUMF1, SWI5, SYMPK, SYNCRIP,
SYNGAP1, SYPL1, TANGO2, TANK, TAOK3, TBCE, TBXAS1, TCAIM, TCERG1, TFPI, THEM4, THRAP3, THUMPD2, TIMM17A, TIMP1, TLK1, TM9SF4, TMEM120B, TMEM135, TMEM156, TMEM165, TMEM63A, TNFAIP8, TNFRSF10B, TNRC18,
TPGS2, TPR, TRAFD1, TRAP1, TRAPPC9, TRIM33, TRIP12, TRMT61B, TRPC4AP, TRPS1, TSEN2, TTC1, TTC17, TTC3, TUBA1B, TUBB6, TUSC3, TXNRD1, UBB, UBE2B, UNC13D, UQCRC1, USP24, USP34, USP45,
USP49, UTRN, UXS1, VASP, VGLL4, VPS54, WASHC5, WDR44, WDR70, XKR3, XPO1, XRCC2, YWHAE, ZBTB38, ZFX, ZHX3, ZNF106, ZNF280D, ZNF292, ZNF566, ZNF638, ZNRF1, ZRANB3, ZZZ3

Down-regulated or lower (498):
DENND5A CAPZA1 GBE1 PPP5C REPS1 OSBPL9 PABPC1 BLTP3A CCDC138 FGF13 ABCC4 TOP2A PCDH9 RNASE12 CHD7 PPM1G EIF4G1 SOAT2 RNF168 CCDC14 EFTUD2 SCLT1 MARCHF3 NOL11 AOPEP
RNASE3 WAC EML4 CPED1 SLF2 CNOT1 AHCYL2 RNF157 DNAJC7 AK1 MAU2 MUSK NSD1 REV3L KHSRP TRIT1 ST8SIA6 VPS72 RBBP4 SREBF2 ZFYVE28 ADGRB3 SSR4 SINHCAF TNKS
LTN1 ZNF175 DHX36 TSC22D2 CLTC MCAM LARP4B XIAP SNX9 EIF3I NCOR2 USP25 TFCP2 ELOF1 RSL1D1 TTC28 USP48 GPN2 PRKAA1 PGPEP1 SCAPER RPS28 YLPM1 HSP90AB1 FNDC3B
CBR4 HSPBP1 USP32 RAVER1 MON2 LGR4 SETX ZNF207 BCKDHB ECI1 IPO7 ARHGAP24 TCOF1 EPHB6 PDCD6IP AGPS ASCC1 G3BP1 STAU1 RIPOR3 RBM33 HMMR RAB11A STAT5A TSPAN14
SMARCC1 NIPBL PAFAH1B2 ARHGAP11B BCAS3 RBBP6 BPTF DGLUCY CENPE TYK2 DENND1B DSCAM FAM135A DNMT1 H2AC6 TPD52L1 CNTNAP2 ARFGEF2 SGMS1 RPL6 SCFD2 DCAF6 BLM TOX4 SMCHD1
FRMD4A RHBDD2 UBE2G2 JARID2 YIPF6 CHCHD2 AXIN1 FAM117A MTHFR HELZ NCAPD2 VCL POLA1 ERBIN HMG20A HSPD1 PRRC2C ECD HIF1A HMGA1 UBE2N NUP155 SND1 NUP210 PARN
SLC39A11 CHKA TCF25 GNPDA1 PARG ZEB2 VMP1 ZYG11B ECPAS SCAI LIN28B MAGT1 THOC1 RUSF1 TRIM24 EXOC1 FAF1 XRCC5 NSMCE2 SORT1 GNAQ RAB1A TNIK COA7 EGFL7
ANK1 SLC25A42 STAG2 ATXN7 MSN SF3B2 RDX UBR1 MARCHF6 CENPF ILRUN EIF3H TMEM59 FOXJ3 RPL9 KLHL23 CSE1L XYLB USP22 UBE2R2 SLC35E3 TRPM7 PALB2 RAB11FIP1 RORA
KMT2A ZFPM2 ATP2A2 CLIC4 PSMA1 CD164 HP1BP3 RPS6 COA1 RPL12 NUP214 NFE2L2 CKAP5 TAF12 XPR1 HSP90AA1 TRIM37 IGF2BP3 IARS1 PHACTR4 FANCI ITGB3BP MPV17 CAB39 SLC9A1
CDK13 ADIPOR2 ERC1 CHD9 PLOD1 SLC16A1 KDM2B RPL8 SPAG9 EGF ZNF609 UBE2E1 IMMP1L WRN SEC63 SIK3 PPA1 SRFBP1 EPRS1 WDPCP SOS1 TMEM168 TYW1B TK1 MIPOL1
TNKS2 ETFA TELO2 TBCD POLR2A KANSL1 MFN2 MAN1A1 MAST2 HOMER1 MBNL2 CEBPZ BAZ1B SLC38A1 RSBN1L SYNJ2 ASF1B AKAP11 UBE2Z UNK TUBGCP4 GSTCD CTCF LNPK UBE3C
MACF1 MAML3 TOR1AIP2 DIS3L2 MAPK8 GTF2F2 MAP4K4 SDHB NMU RAB28 SREBF1 THADA MGA DHX37 PPM1E GEN1 WARS1 GOLGA4 MYO3B SEC24A ARHGAP18 HNRNPC TBL1X CALR RHOA
PARD6B GART ODF2 DSTYK LARP1 EXOC2 PRKDC HSP90B1 TCF3 ZBTB11 YES1 SRSF4 GALNT2 SOX6 RALY SUSD1 ZER1 RUFY2 PKP4 P4HB RCC1 DDX17 DCHS2 RBM12B KNL1
SLC39A10 MAN1A2 IMMP2L AKAP9 NR6A1 RPL5 MED13L CSPP1 SCAND3 TIMM44 CBL STRN3 ANKRD17 DARS1 JMJD1C TMEM181 THSD4 TUBB AIG1 PLCD1 SMC4 CENPP NSMAF TAOK1 CHCHD3
AP1G1 SORCS1 ACTN4 DCAF5 KPNA1 CCNK MAP3K14 CNOT6L UQCRC2 DCAF10 MDN1 GLUL CTSC DENND4C MAPK1IP1L TNPO3 ASH2L BBX TOP2B LRPPRC CDC42SE2 OGDH CNKSR3 HADHA TAPBP
SRP54 SSR1 PROC SYAP1 VWDE ZC3HC1 COP1 MCPH1 SRPK1 EVL GTF2IRD1 KPNB1 RNF115 SLTM SAR1B THOC2 PMM2 AAGAB NOL4L PRKD2 CEP85L ATP13A3 PHC3 RPL27A P4HA1
GATD1 USP47 KMT2C MYO18A POLR1A CSTPP1 RRAS2 USP6NL RPL22 ABCB7 SUZ12 SUGP1 PTPN12 LIMA1 TPI1 HNRNPA2B1 JAK2 PPARGC1B HNRNPU WNK1 ITFG1 NPM1 QRICH1 ZCCHC7 USP9X
DNAJC1 ATXN2 FANCC METTL16 DAZAP1 TBC1D22B DAPK1 RCC2 LAPTM4B RCL1 PRKAR1B HSPA5 PUM1 HBA2 UBR4 SMYD3 SLC35D4 KIAA0513 TASOR2 AK4 TMEM41B CLPTM1 HERC2 TGFBR3 EXOC4
SSBP2 WDR75 NUP205 CDC27 UBA6 RPLP2 RPL15 BRD4 CSNK1G3 MAX MRPL37 PREPL HMGB1 CAPZA2 CELF1 CAPZB TPM4 WDR45B SNRNP70 CYRIB EIF2S3 SMAD6 DNA2 SUGP2 SRRM2
ABCA7 RCOR1 MYO1D MACO1 RLF RPS15 PSMB7 SZRD1 CUX1 ST3GAL3 ATP1B3 UGGT2 NUSAP1 CBX5 MYCBP2 PPP1R9B FKBP14 CCNI TXNL1 BTNL9 ZNF148 ANXA7 MYB
